Silenced gene: C1orf174
Species: Homo sapiens
Database: CM4AI KOLF21J CRISPRi Gene Perturbation Atlas, Harmonizome

Up-regulated genes (229):
APOL1, FAM240A, A1CF, MTMR11, CAPN7, VAV1, COCH, DMTN, PDCL, FAM9B, CYP7A1, IL19, EDN3, ERVW-1, TRIM10, PLA2G10, CD34, SCAMP5, SERPINB1, SPEGNB, CCER2, AMN, MZB1, BHLHE40, SLC26A2,
DKK2, DNAAF8, PRM1, C8orf90, DBH, SYCE3, CD1C, LRWD1, SGCE, SLIT1, HAND2, DNAJB13, EDN1, YIPF7, PRAM1, FAIM, POLR2M, TMEM52B, METTL21C, PMEL, SLC32A1, ALPG, LPA, KLHL41, NECTIN3,
FOXN2, C2orf72, FNDC1, RASAL3, PPP1R14D, PGAM2, HMX3, NKX2-2, MAGED4B, ZNF260, LY6G5C, CHRNA10, CYP26A1, FCGBP, PABPN1L, CHAD, NPPA, C11orf87, TNFRSF13B, PITX2, SCN10A, CHKA, SPAG8, MAEL, C8orf89,
H2AC1, TMEM121, GLIPR2, GDF9, PRR18, EIF2S3B, AGTR1, MTURN, ADRB1, OR2AJ1, OSR2, CX3CR1, HSPA2, AKAP1, TPSD1, GLYAT, KCNK4, NYX, C9orf50, CIB4, TXLNB, GOLGA8K, NR1H2, FGF17, CIROP,
DMRTC1B, MBD3L1, TRARG1, NRG3, ATP13A2, RNF149, CTSK, TMIGD3, ADAM2, TCHHL1, DPEP2, TUBE1, NEU4, KL, RCAN1, OR1I1, PTPRQ, TCL1B, ZSWIM2, TAS2R43, RDH8, MLLT3, TPPP, SKOR1, UGT2B15,
CMTM8, GNGT1, MILR1, ZNF354B, CBX8, ANKRD18B, NRAP, CMA1, LELP1, C7orf57, TMIGD1, POPDC2, CASP4, TMEM217, MTHFS, LRRC8C, ZBTB7B, FCMR, SLC6A4, ST6GALNAC2, IRAG2, FGFR1, WDFY4, AOC1, VCAM1,
PROSER1, POU4F3, RELN, LMX1B, CRYBA1, KCNV1, ARR3, ODAD3, TREML1, MAPK8IP1, FAM25A, LRRC71, TCF21, SCEL, LTK, GCOM1, ARHGEF37, HLX, RPS11, DENND10, APOB, TBX1, PCDHGA2, ZAR1, LRRC53,
ABCG5, DBX2, SMIM43, TAS1R3, SBK3, XRCC4, OTOP2, KCNA5, GALNTL5, MIA, ABCB8, PLEKHG7, MYADM, RXRG, NLRP5, ZNF112, PHIP, GPR61, MMP13, NXNL1, F11R, PNMA6F, RNF222, FTCD, OR6F1,
IL36G, TXNDC8, POU2AF1, INCENP, S100A9, VTN, GBX2, SSTR1, ASCL5, SYCP2, PUM1, FLNA, WFDC1, DNAAF6, OR11H4, TUBA3E, RHOXF2B, CHCT1, C3orf80, GC, PIWIL1, RGS19, GSTM2, DIRAS3, TLR7,
RBM19, MPIG6B, KRT80, MCHR2
